Gene set: MAP3K8 knockdown 96h PC3
Species: Homo sapiens
Database: Enrichr library L1000 Kinase and GPCR Perturbations
Set type: genes differentially expressed after knockdown, knockout, mutation or overexpression of the named gene
Resource: https://clue.io/

Up-regulated or higher (300):
AANAT ABL1 ABL2 ACHE ACR ACSBG1 ADAM17 ADAM30 ADAMTS6 ADGRG3 AGGF1 ALDH1B1 ANGPTL7 APBB1 APOL5 ASTN1 ATP4A AVP AVPR2 BCKDK BFSP2 BLCAP BMP10 BTRC C13ORF41
C1QL1 CACNA1C CACNA1G CACNA1I CALM2 CASKIN2 CASP2 CBLB CCDC121 CCDC33 CCDC40 CCDC9 CCP110 CCT8L2 CCZ1 CD80 CD93 CDC14A CELA2B CELA3B CELF3 CEP41 CFAP43 CFAP74 CHRNE
CNNM2 CPA1 CPNE6 CRYBG2 CRYGB CTAGE11P CTIF CTRB2 CTRC CXCL2 CYLC1 CYLD CYP2C9 DDX60 DECR2 DELEC1 DGCR2 DGCR6L DHRS7 DHX58 DMWD ECE2 EDA EIF1 ELSPBP1
ERBB3 ESRRB ETV3 FAM162A FAM182A FAM182B FAM204A FAM66D FAM90A1 FGF8 FLJ11710 FN3K FOXC2 FOXE3 FOXO4 FRMD1 FUT3 GAB1 GABRA6 GABRR2 GALR1 GARNL3 GCM1 GGTLC2 GJC2
GLP2R GOLGA6A GPR63 GRAP GRIK3 GRIK4 GTPBP1 H2AC15 H2AC4 H2BC13 H3C8 HBP1 HCG9 HERC6 HNF4A HNRNPA3P1 HRH3 HS3ST3B1 HTR4 HUNK IER3 IFIH1 IFNW1 IL33R IMPG2
INE1 INS IRF2BP1 IST1 ITSN2 KCNJ5 KIDINS220 KIF24 KIF25 KLF17P1 KLHL20 KLHL35 KLK15 KRT19P2 KRT32 KRT35 KRT75 LINC01587 LOC100130331 LOC100131825 LOC157562 LUZP2 LY6G6E MAG MAGEB4
MAGEC3 MAP2K7 MAPK7 MAPKAPK5 MAPRE2 MC2R MEOX2 MGAT1 MGAT5 MIR622 MMP27 MOG MSI1 MTMR10 MYT1 N4BP1 NCOA3 NCR1 NCR2 NDUFAF5 NECAP2 NEK11 NEUROD2 NEUROG1 NF1
NFKB2 NIPAL3 NPHP1 NPY4R NR5A1 NUBP2 NUDT7 NYX OPRL1 OR10H2 OR11A1 OR1D2 OR1F2P OR2F1 OR3A2 OR3A3 OR7A17 OR7E19P OTOF OTUD7B P2RX3 P2RY4 PCDHA10 PCDHGA11 PDE3A
PFKFB2 PHLDB1 PLA2G1B PLXNB3 PNRC1 POGLUT1 PPARD PPY2P PRAMEF10 PRDM16 PRDM9 PRKN PROZ PRR34 PSG11 PVT1 RAB40A RAB9A RACK1 RAD21L1 RAI1 RBBP5 RBPJL REEP2 REM1
RFX1 RFX3 RGSL1 RHPN1-AS1 RLBP1 RNF40 RSAD2 SAA3P SAMD4B SCAND2P SCN11A SEC14L3 SEC14L5 SEMA3B SFRP5 SH3TC2 SHFL SIAH1 SLC12A4 SLC22A17 SLC24A2 SLC2A4 SLC38A7 SLC39A2 SLC5A5
SLC9A3 SMAD6 SOX4 SP100 SPRY4 SQSTM1 SRP14 SSUH2 SYDE1 TAS2R13 TAS2R8 TAX1BP1 TBX1 TBX2 TBX4 TCL6 TEC TERF2IP TES TIGD6 TMC7 TMEM143 TMPRSS5 TNFRSF13B TNXB
TP53AIP1 TPT1P8 TRAPPC6A TRAPPC9 TRIM15 TRPC2 TTC38 TUBB7P TXNIP ULBP1 ULK4 USP6NL VIL1 WDR48 WNT6 WSCD2 YPEL5 YWHAH-AS1 ZNF135 ZNF157 ZNF536 ZNF667 ZNF668 ZNF821 ZXDB

Down-regulated or lower (300):
AAK1 ABCF2 ACO1 ADGRE3 ADRB1 AGFG1 AK2 AKAP5 ANAPC1 ANKS1B APH1B APIP APTX ASCL1 ASMT ATAD5 ATG3 ATP11A ATP2B3 ATP9B AURKA BIRC5 BRCA1 BRDT BTBD2
BUB1 C16orf95 CACNB1 CAD CAMK2A CAMKK2 CANT1 CATSPERG CATSPERZ CCDC88A CCNB1 CCNE1 CCNK CDC25A CDC25C CDK1 CDK10 CDKL2 CELSR1 CENPI CENPO CEP152 CEP76 CHAF1A CHD1L
CHERP CHTOP CLN6 CLPTM1 CLUH CNGB3 CNOT4 CNTNAP1 COA4 COL18A1 CPLX2 CRH CUL9 CYP2U1 DCAF1 DDB1 DDX6 DGKE DHX34 DLGAP2 DNM1L DTNB DTYMK EEF2KMT EGR4
EHMT2 EIF4B EMC1 EPS15L1 ERCC6L EXOSC2 FABP5 FANCA FBXO41 FMNL1 FOSL1 FOXM1 FOXRED2 FUS GAD2 GART GAS2L1 GBF1 GFOD2 GFRA2 GGA1 GGA3 GID4 GIPR GLG1
GLMN GPR22 GPS1 GTSE1 H2AX HAUS5 HGS HHIPL2 HJURP HNRNPA0 HNRNPC HPCAL4 HS3ST1 HSP90AA1 HSPA4L HUWE1 IGKV1D-8 INSL3 INSRR ITPKA IZUMO4 KCNAB2 KCNQ3 KCNV1 KDM8
KHDC4 KHSRP KIF15 KIF20B KIF5A KLHL1 KLHL22 KRT37 LATS1 LILRA6 LIME1 LIMK1 LLGL1 LOC100130741 LOC100506571 LPAL2 LPGAT1 LSG1 LSS LTB4R LYRM1 MAPKAPK2 MAZ MBD3 MCM3AP
MDH2 MED16 MIA2 MKI67 MLL4 MLST8 MMP17 MORC3 MRPL19 MRPS12 MRPS16 MRPS18C MTCL2 MTSS2 MTUS2 MYF6 NCAPH NCLN NDUFS6 NEUROD6 NF2 NIPSNAP1 NLRX1 NOC2L NOL12
NOL9 NPTXR NR2C1 NTN3 NUDT15 NUP188 OR12D2 ORC5 ORC6 OSGIN2 OXLD1 PAK4 PARP1 PCBD1 PHF24 PIN1 PISD PKD2L2 PLCH1 PNPLA3 POLE POLR2I POM121 POMT2 POP4
PPFIA3 PPIA PPIG PPM1G PPP2R5D PPP2R5E PRC1 PRR14L PRRC2A PSMD9 PTPA PTTG3P PUM3 PUS1 QPCTL RANBP1 RASGRF1 RASSF8 RBBP9 RCAN3 RECQL5 RNF32 RORB RPA1 RPS20
RRP1B RUNX2 SAE1 SAFB SAFB2 SCN2B SCN4A SCN8A SDHB SEMA4G SEPHS1 SERINC3 SETD4 SGPL1 SLC17A2 SLC19A1 SLC22A14 SLC25A31 SLIT1 SMARCA2 SMARCC2 SNHG20 SNHG3 SNPH SNRNP27
SNRPC SNRPD3 SPAG5 SPATA2 SPATA2L SRRM1 SRRT SRSF2 SSRP1 STOML2 STXBP2 SYN2 TADA3 TAF6 TAF7L TAS2R4 TCEAL1 TCOF1 TCP11 TECPR2 TEX28 THOC5 TIMELESS TIMM8A TMUB2
TNFRSF10C TNP2 TOM1L2 TOP3A TRIP13 TROAP TTC4 TUB TUBA8 TXNRD3 UBE2C UBQLN3 UCP3 URB1 VPS53 WDR46 WNT1 YY2 ZAP70 ZFYVE9 ZMAT5 ZNF335 ZNF467 ZNF839 ZXDC
